Organism: Homo sapiens
Source: Harmonizome dataset LINCS L1000 CMAP Signatures of Differentially Expressed Genes for Small Molecules
Set type: small molecule perturbation
Association: gene-small molecule associations by differential expression of gene following small molecule perturbation
Measurement: gene expression by L1000 assay

Increased expression (181):
PCDH17, PCSK1, G0S2, SCGB1D2, CCDC68, H2BC5, NT5E, SERPINA1, LYN, RGCC, SPDEF, MECOM, SLC27A6, TRD, CASP1, C3, RCAN2, ZNF91, RTN2, ANXA1, LYZ, GNA15, SSPN, KMO, ID3,
RNASE6, CA2, RGS16, PTK2B, NR4A2, KRT19, H1-2, TMEM35A, DHRS3, COL1A2, SNAI2, FOS, ITGA6, ENPEP, OBSL1, KRT23, WARS1, 1060P11.3, CPE, CRP, PLVAP, GAL, LAPTM5, MMP1, TRDV3,
S100A9, MEIS2, CD40, CXCR4, RGS5, CHGB, FPR3, IGLL3P, SELENBP1, PCDH7, FCER1G, NELL2, XIST, IDO1, HES1, CLEC2B, CX3CR1, TDO2, MMP7, HABP2, PTGS1, XCL1, EIF5A, TRHDE, SPON2,
AZGP1, IGFBP5, DENND1B, RTN1, RNF128, GPR37, HSD17B6, ARNT2, VTCN1, DUSP6, IL1B, CDH1, ORC1, GSDMB, LST1, TRIM2, CACNA2D2, CD84, CD8A, SDC1, VAMP8, TYROBP, HLA-DQB1, RAPGEF5, TERT,
SCGB2A1, RGS2, RCBTB2, HLA-DQA1, ARHGDIB, TMEM176B, IFNAR1, KCNJ2, SLCO3A1, CRABP2, SAMSN1, SST, SNX13, FXYD6, AMIGO2, TMEM158, P2RX5, CHAC1, ID2, CYRIA, LTB, SNCA, SHB, MEF2C, C7,
FLT1, HOXD1, COG7, METTL1, PYCARD, GRB7, ID1, LPAR6, EPCAM, INSM1, HSPA6, HTRA1, FGL2, ZNF544, MMP9, ADAMDEC1, CHST1, TRIB2, CHI3L1, GABRP, FCGBP, VEGFA, SERPINF1, TBXA2R, STEAP3,
CRABP1, GNLY, FGFR2, PERP, ADIRF, NES, ADGRF5, CLEC5A, IGL, MAPK10, CD24, HSPA1A, IPO13, TREM2, COL3A1, S100A8, FHOD3, LCK, SPRY1, PTPRC, CDC50B, SAT1, MPZL2, TPD52, FRZB,
H4C3, BMP4, ADGRL4, A2M, RNASE1, VAMP1

Decreased expression (172):
KRT7 SECISBP2L HLTF GSTM3 DHCR24 SAR1B PDLIM2 GPATCH8 GLDC CDH2 DPYSL2 LAMC1 EBP MYLK STXBP1 HOXC6 PPP3CA PJA2 GSTA4 FASN HACD2 MSMO1 BRD3 CELF2 HMGCS1
KPNB1 UAP1 MTMR4 USP48 ZEB2 KDELR3 DENND5A RHOA UBE2E1 FSTL3 PCM1 SMC4 DDX3Y PGM1 HSD17B4 ZCCHC24 SEMA4D NT5DC2 TNC SEC23A PDIA5 FLNB SEPTIN11 N4BP2L2 ENO1
ANXA6 ALDOA PCGF2 MAGED1 LUC7L3 ALCAM RNMT TNFRSF10B ATP6V0E2 CYFIP2 SLC9D1 DAPK1 ARPP19 CDK19 IL6ST BMERB1 GALNT10 MAPK6 VAPA CCNG2 TRAM2 RCAN1 BST2 RAB5A OXTR
UGCG PCYOX1L ATP6V1B2 TACC1 BHLHE40 ERG28 LSS PGD SEPTIN8 INSIG1 AHCYL1 ZNF185 TAB2 APOD PKM WAC NOTCH2NLA SCD EZH2 GOLGA8A KIF1B SACS PFKP IDI1 TFAP2B
SPOP SORBS3 TOP2B PLOD2 BNIP3 MBNL2 KRT10 CDKN1C IRF4 SEC24A MARCKS DAG1 CCNF ANXA5 ACSF2 PRKCZ KDELR2 CST3 CLINT1 BNIP3L SNX11 JADE1 EVC SF1 EPN2
NFIB SLC26A2 KANK2 AFF1 TASOR ARHGEF10 EIF1AY LRBA IQGAP2 MPRIP CCNG1 DIAPH1 TSPYL4 ANXA3 NOTCH2 GAS1 SPTAN1 ALDH18A1 ACSL1 SLC19A2 ACACA ECI2 LOX TNIP1 CHSY1
ABAT MTA1 RPS4Y1 TCN1 ARL6IP5 PRKCA IMPA2 UBL3 CLU CYTH1 EHD1 DCXR QKI CHPT1 GRSF1 TBC1D5 EIF4A3 ZBTB18 GOLGA7 B3GNT1 SLC1A1 FBN1

Gene list: BRD-K68143200_NSC 95397_HA1E_24.0_h_10.0_um
